Organism: Homo sapiens
Source: Enrichr library L1000 Kinase and GPCR Perturbations
Set type: genes differentially expressed after knockdown, knockout, mutation or overexpression of the named gene
Resource: https://clue.io/

Up-regulated or higher (300):
ACADL, ACTG1, ADAM10, ADAM8, ADAR, ADK, AFDN, AGRP, AGTR2, AHSA1, AIRE, ANK3, ANXA2P1, APAF1, APC2, APEX1, ARCN1, ARFRP1, ARID3B, ARL4D, ASIC1, ATOSB, ATP8B3, ATXN3, B2M,
B4GALT6, BCL2L13, BRCC3, BRSK2, BTG4, BTN2A2, C11orf68, C1QTNF1, C22orf31, C5AR2, CABP5, CACNA2D1, CD22, CDH15, CDK16, CDK5R1, CDKL5, CDKN1A, CEACAM21, CEACAM3, CEP164, CEP41, CEP83, CFAP44, CGRRF1,
CHAT, CHIT1, CHRM4, CHRND, CMA1, CNTRL, COL19A1, CPVL, CREB5, CRIP2, CRX, CTNND2, CUL4B, CXXC4, CYTH4, DENND6B, DKFZP434A062, DLEC1, DLGAP4, DNAJB2, DOCK6, DOT1L, DTNB, DUS2, E2F2,
EAPP, EBLN2, EDN3, EEF1A1, EEF1AKMT2, EFL1, EHMT1, EID1, EIF4A3, EML2, ENTPD7, EPCIP, EPHA5, ERC2, ESRRB, FCF1, FETUB, FEZF2, FGD1, FN3KRP, FOXE3, FOXRED2, FUT3, FZD9, GAS2L1,
GBA1LP, GOLGA8G, GP9, GPATCH4, GPR68, GPR75, HCFC1, HEXB, HK2, HKDC1, HMGB3, HNF4A, HOXB8, HOXB9, HR, HRH4, HSP90AA1, HSPH1, HTN1, HUWE1, IDH3G, IFIT2, IGF1R, IL10, IL1A,
IL36R, ILRUN, INHBA, INPP5K, INSL6, INTS1, IRGC, ITGA2, ITSN2, JADE2, KAZALD1, KCNG2, KCNK13, KCNQ2, KIF1A, KIR2DL3, KLF17P1, KLF2, KLF4, KLF8, KLHL1, KLK14, KMT2A, KMT2D, KRT12,
KRT33B, KRTAP5-9, KXD1, LCN1, LIPE, LOC100129648, LOC100170939, LOC440792, LOC647070, LOC729799, LPAR3, LY9, MAML3, MAP1LC3B, MAP7D3, MAPK4, MAPK8IP1, MARK3, MAX, MBL1P, MCHR1, MEAK7, MED13L, MED9, MLLT1,
MMADHC, MRPL41, MRTFA, MTHFR, MTMR8, MX1, MYC, MYCNOS, MYH15, MYT1L, NDUFA8, NDUFAF1, NEU3, NFKBIB, NOCT, NOP14-AS1, NPFF, NRDE2, OPN1SW, ORC3, OTOR, OVOL1, PANX1, PAPPA2, PAX8,
PCDHA5, PDGFA, PDHX, PGK1, PIH1D1, PIP4K2C, PITPNM3, PLA2G4C, PLD2, PLEKHH3, PLXNA3, POMC, PPA1, PRND, PRORP, PRSS2, PSAT1, PSEN1, PSG9, PSMD4, PTER, PTGER1, PTPN21, PUM3, QTMAN,
RAB27B, RDH8, RFPL3S, RGS14, RIMS2, RIOX2, RPL13, RPL13P5, RPL23AP7, RPL32, RPL34, RPL39, RPL9, RPS23, RPS4X, RPS6KA5, RPSA, RSAD2, RUNX1, SDCBP, SFRP5, SH3TC2, SLC12A3, SLC27A5, SLC36A1,
SLC38A7, SLC4A5, SLC5A4, SLC6A7, SLC9A7, SPART, SPINT3, SQOR, SSTR3, STOML1, TAAR2, TACR2, TAL1, TAS2R7, TAT, TBC1D30, TBC1D8, TBCB, TBL2, TDRD12, TEX28, TICAM1, TKFC, TNFAIP1, TNFRSF4,
TP53I11, TRAF3IP2, TRPA1, TRPC2, TRPM3, TTLL5, ULBP1, ULBP2, USP13, USP6, VPS35L, VPS53, WIZ, WNT1, XIAP, ZBTB32, ZBTB7C, ZC4H2, ZDHHC18, ZMIZ2, ZMYND11, ZNF189, ZNF197, ZNF202, ZNF205-AS1

Down-regulated or lower (300):
RGS9, LEPR, PRIM1, AQP2, HUS1, MBD4, RUSF1, CLBA1, CLUHP3, IQCC, SKAP2, HCG4B, SNTB2, TM9SF3, PTGER3, TMEM14A, CPS1-IT1, HECA, RHBG, SEPHS1, C1orf174, PPP2R1B, RCE1, SLC5A5, ANXA10,
GLRA1, RAD51, TM2D1, SERPIND1, POLR2C, VPS33A, GNAT3, IFNA10, AUNIP, HDAC3, INTS7, RORB, ERP44, FKBP1B, PLSCR1, ODR4, ASIC2, SNX7, IQCH, PDIA4, ZNF350, PHF10, IFT74, HIF1A, INPP5D,
SLC4A8, CYBB, FANCG, GEMIN8, CSAD, TMEM209, TPMT, CST8, APOE, OPCML, RANBP10, CCN3, RHOT2, XYLB, GDF9, H2AC15, COX10, GPR183, MMP17, CSPP1, ZFPL1, CBX8, SS18L2, AKAP8L, NIPSNAP1,
TLE1, KIF15, ARB2A, TUBD1, TMEM168, LMTK2, MTAP, TNFRSF1A, URI1, RGS3, FAM66D, ADH7, PHF1, TIMM8A, ADGRF1, KANK3, CDK13, IL11RA, ICAM1, SIRPB1, THAP11, TINF2, TTC12, TMEM97, DPH2,
LLPH, MMACHC, SUZ12, LPCAT4, EXOC6B, KIF4A, NEIL3, ADCY10, GFER, DOLPP1, R3HCC1L, TOP3A, SUOX, BUB1, SNAPC3, LOC100128640, ZNF174, DVL1, SSBP3, HUNK, ATF5, AMIGO2, COG7, HIVEP1, HMHB1,
KIDINS220, DNAJC16, TARBP2, LY6G5C, C3, TUBA4A, HTR7, TMPO, HCRTR2, GGA2, OR2J3, LYRM2, PAGR1, RNF31, SDAD1, ZNF428, ATF7, NAGLU, THPO, MID1IP1, CEP131, GLE1, RCC1L, ATF2, BAIAP3,
STMN2, CHD8, FUT5, CWF19L1, LYRM9, HSPA12A, LINC00474, CUL5, H4C6, NUP160, CRYGC, SLC35A1, SDC1, SPAM1, CENPS, METTL3, SLC39A8, GGT5, HMGXB3, TMBIM4, BBIP1, ALG12, BABAM1, PIGK, NOC2L,
MEGF6, ASIP, KRT37, RALGPS1, MYO7B, SHOX, FLRT1, LINC00328, ATRNL1, SELENOF, ADPGK, LRRC41, FGB, OBI1, TADA3, CEP135, ABCC9, NR2F6, KCNQ3, GATA3, PNISR, DNAJC11, STAT4, OR7E24, LOC100130354,
PPP3CB, PRKACG, GNPAT, SLC38A1, NUP205, LTBP2, TTPA, LARP4B, NAA80, USP16, AKAP6, SEC14L4, DDOST, ZC3H12A, ERC2-IT1, H1-6, DALRD3, RFTN1, SNRPC, ARAF, ZNF287, RAB26, POLH, CDK10, HTR6,
PROZ, PDPR, MYOZ3, ASAP3, H2AX, DENND1A, TBX2, ARMCX5, CPLX2, PROS1, MLYCD, PHTF1, APBA1, ZNF257, ETV3, PAFAH1B2, STK11, POMT1, RMND5B, HLF, ANKZF1, KRT38, SLC30A5, PRKAA2, UTP14C,
VPS13A, DDX23, ATAD5, ICMT, GRIK3, CCDC28A, DCAKD, TUBGCP4, TRAPPC9, H2BC13, KCNA4, LOC100287590, PIGC, ZNF814, ADRA2C, GOLGA2P5, NUFIP1, FBXO9, ZDHHC13, GPR25, SMAP1, PRDM5, PPP2R5A, TYR, FOXA1,
HHLA2, CCN1, C13ORF41, APOL6, CYP2A7, L1CAM, CNKSR2, BRINP2, LAX1, AURKB, H4C5, PAX9, SPIN1, SOCS1, SAGE1, ZBTB7A, IFT38, KLRD1, QTRT2, F7, NELFB, CYP4A11, DNA2, CDK2, CCDC28B

Gene set: MYLK2 knockdown 96h A375
